Organism: Homo sapiens
Source: Harmonizome dataset Tahoe Therapeutics Tahoe 100M Perturbation Atlas
Set type: drug perturbation
Association: gene-drug perturbation associations by differential expression of gene following drug perturbation
Measurement: gene expression by RNA-seq

Increased expression (100):
- PTMA (prothymosin alpha)
- ELF3 (E74 like ETS transcription factor 3)
- LUC7L3 (LUC7 like 3 pre-mRNA splicing factor)
- P4HA1 (prolyl 4-hydroxylase subunit alpha 1)
- RPS12 (ribosomal protein S12)
- NPM1 (nucleophosmin 1)
- B4GALT5 (beta-1,4-galactosyltransferase 5)
- ESYT2 (extended synaptotagmin 2)
- NCKAP1 (NCK associated protein 1)
- USP3 (ubiquitin specific peptidase 3)
- GPRC5A (G protein-coupled receptor class C group 5 member A)
- CTNNB1 (catenin beta 1)
- SEMA3B (semaphorin 3B)
- TMF1 (TATA element modulatory factor 1)
- RPS3 (ribosomal protein S3)
- SET (SET nuclear proto-oncogene)
- KMT2E (lysine methyltransferase 2E (inactive))
- PNISR (PNN interacting serine and arginine rich protein)
- ZNF706 (zinc finger protein 706)
- SLC20A1 (solute carrier family 20 member 1)
- PTBP3 (polypyrimidine tract binding protein 3)
- RNF149 (ring finger protein 149)
- RYK (receptor like tyrosine kinase)
- RNF145 (ring finger protein 145)
- CD46 (CD46 molecule)
- ARHGAP32 (Rho GTPase activating protein 32)
- HDGF (heparin binding growth factor)
- SETD5 (SET domain containing 5)
- PUM2 (pumilio RNA binding family member 2)
- XPO1 (exportin 1)
- ATL2 (atlastin GTPase 2)
- ANKRD12 (ankyrin repeat domain 12)
- RPS2 (ribosomal protein S2)
- TEAD1 (TEA domain transcription factor 1)
- PDIA6 (protein disulfide isomerase family A member 6)
- PDS5B (PDS5 cohesin associated factor B)
- RPL37A (ribosomal protein L37a)
- FMR1 (fragile X messenger ribonucleoprotein 1)
- TPM3 (tropomyosin 3)
- H2AC6 (H2A clustered histone 6)
- RPL3 (ribosomal protein L3)
- ARRDC3 (arrestin domain containing 3)
- CTSA (cathepsin A)
- KTN1 (kinectin 1)
- CTNND1 (catenin delta 1)
- VAPA (VAMP associated protein A)
- ZFP36L1 (ZFP36 like 1 zinc finger CCCH-type)
- CCNL1 (cyclin L1)
- RPS17 (ribosomal protein S17)
- ZFR (zinc finger RNA binding protein)
- MIER1 (MIER1 transcriptional regulator)
- PSMA7 (proteasome 20S subunit alpha 7)
- CDK19 (cyclin dependent kinase 19)
- TM9SF2 (transmembrane 9 superfamily member 2)
- GBE1 (1,4-alpha-glucan branching enzyme 1)
- ANP32B (acidic nuclear phosphoprotein 32 family member B)
- TMA7 (translation machinery associated 7 homolog)
- IWS1 (interacts with SUPT6H, CTD assembly factor 1)
- MAP3K2 (mitogen-activated protein kinase kinase kinase 2)
- PHC3 (polyhomeotic homolog 3)
- KMT2C (lysine methyltransferase 2C)
- UGCG (UDP-glucose ceramide glucosyltransferase)
- PNN (pinin, desmosome associated protein)
- KPNA1 (karyopherin subunit alpha 1)
- TNRC6A (trinucleotide repeat containing adaptor 6A)
- GRID1 (glutamate ionotropic receptor delta type subunit 1)
- TOP6BL (TOP6B like initiator of meiotic double strand breaks)
- NDRG1 (N-myc downstream regulated 1)
- DPY19L1 (dpy-19 like C-mannosyltransferase 1)
- KDELR1 (KDEL endoplasmic reticulum protein retention receptor 1)
- H1-4 (H1.4 linker histone, cluster member)
- HNRNPDL (heterogeneous nuclear ribonucleoprotein D like)
- BIRC2 (baculoviral IAP repeat containing 2)
- TMEM39A (transmembrane protein 39A)
- MNAT1 (MNAT1 component of CDK activating kinase)
- HSP90AB1 (heat shock protein 90 alpha family class B member 1)
- TFG (trafficking from ER to golgi regulator)
- LRRFIP2 (LRR binding FLII interacting protein 2)
- FXR1 (FMR1 autosomal homolog 1)
- CDCP1 (CUB domain containing protein 1)
- RPS6 (ribosomal protein S6)
- OGA (O-GlcNAcase)
- TMEM165 (transmembrane protein 165)
- HOXB6 (homeobox B6)
- TNIP1 (TNFAIP3 interacting protein 1)
- PPP2R2A (protein phosphatase 2 regulatory subunit Balpha)
- ARL8B (ARF like GTPase 8B)
- PLAUR (plasminogen activator, urokinase receptor)
- HACD2 (3-hydroxyacyl-CoA dehydratase 2)
- CCNC (cyclin C)
- NAA16 (N-alpha-acetyltransferase 16, NatA auxiliary subunit)
- KDM1A (lysine demethylase 1A)
- PDK3 (pyruvate dehydrogenase kinase 3)
- B2M (beta-2-microglobulin)
- UBE2E1 (ubiquitin conjugating enzyme E2 E1)
- PIAS1 (protein inhibitor of activated STAT 1)
- RO60 (Ro60, Y RNA binding protein)
- ANKRD10 (ankyrin repeat domain 10)
- SKIC3 (SKI3 subunit of superkiller complex)
- ZMYM2 (zinc finger MYM-type containing 2)

Decreased expression (100):
- NCEH1 (neutral cholesterol ester hydrolase 1)
- EZR (ezrin)
- BCL2L1 (BCL2 like 1)
- PABPC1 (poly(A) binding protein cytoplasmic 1)
- EGR1 (early growth response 1)
- ANKHD1 (ankyrin repeat and KH domain containing 1)
- GAPDH (glyceraldehyde-3-phosphate dehydrogenase)
- RAB7A (RAB7A, member RAS oncogene family)
- RALY (RALY heterogeneous nuclear ribonucleoprotein)
- LOC112694756 (uncharaterized LOC112694756)
- MYO1E (myosin IE)
- PTPRN2 (protein tyrosine phosphatase receptor type N2)
- HSPA5 (heat shock protein family A (Hsp70) member 5)
- SMURF2 (SMAD specific E3 ubiquitin protein ligase 2)
- FTL (ferritin light chain)
- VCL (vinculin)
- IFRD1 (interferon related developmental regulator 1)
- NEBL (nebulette)
- RBM39 (RNA binding motif protein 39)
- IARS1 (isoleucyl-tRNA synthetase 1)
- DCBLD2 (discoidin, CUB and LCCL domain containing 2)
- NFAT5 (nuclear factor of activated T cells 5)
- PPDPF (pancreatic progenitor cell differentiation and proliferation factor)
- UBE2H (ubiquitin conjugating enzyme E2 H)
- ACTN4 (actinin alpha 4)
- ABTB2 (ankyrin repeat and BTB domain containing 2)
- TGFA (transforming growth factor alpha)
- EIF3H (eukaryotic translation initiation factor 3 subunit H)
- TJP1 (tight junction protein 1)
- ARIH1 (ariadne RBR E3 ubiquitin protein ligase 1)
- YWHAZ (tyrosine 3-monooxygenase/tryptophan 5-monooxygenase activation protein zeta)
- CDC42BPA (CDC42 binding protein kinase alpha)
- SLC20A2 (solute carrier family 20 member 2)
- TNFRSF21 (TNF receptor superfamily member 21)
- WWC1 (WW and C2 domain containing 1)
- RPL35A (ribosomal protein L35a)
- RHEB (Ras homolog, mTORC1 binding)
- KRT18 (keratin 18)
- STAU1 (staufen double-stranded RNA binding protein 1)
- MYOF (myoferlin)
- OXSR1 (oxidative stress responsive kinase 1)
- FBXO11 (F-box protein 11)
- RABGEF1 (RAB guanine nucleotide exchange factor 1)
- GOLGB1 (golgin B1)
- HDLBP (high density lipoprotein binding protein)
- MACC1 (MET transcriptional regulator MACC1)
- EIF4A2 (eukaryotic translation initiation factor 4A2)
- PCSK5 (proprotein convertase subtilisin/kexin type 5)
- NKD1 (NKD inhibitor of Wnt signaling pathway 1)
- DDX5 (DEAD-box helicase 5)
- ZNFX1 (zinc finger NFX1-type containing 1)
- ANXA2 (annexin A2)
- TOP1 (DNA topoisomerase I)
- AHNAK (AHNAK nucleoprotein)
- CPEB4 (cytoplasmic polyadenylation element binding protein 4)
- PMEPA1 (prostate transmembrane protein, androgen induced 1)
- TPT1 (tumor protein, translationally-controlled 1)
- PLSCR1 (phospholipid scramblase 1)
- ETV6 (ETS variant transcription factor 6)
- TMSB10 (thymosin beta 10)
- SLC38A1 (solute carrier family 38 member 1)
- ZBTB38 (zinc finger and BTB domain containing 38)
- SPRED2 (sprouty related EVH1 domain containing 2)
- KCNH8 (potassium voltage-gated channel subfamily H member 8)
- STAT1 (signal transducer and activator of transcription 1)
- GFPT1 (glutamine--fructose-6-phosphate transaminase 1)
- CDK13 (cyclin dependent kinase 13)
- CSNK1A1 (casein kinase 1 alpha 1)
- UBC (ubiquitin C)
- CEMIP2 (cell migration inducing hyaluronidase 2)
- RPL23 (ribosomal protein L23)
- GNAS (GNAS complex locus)
- SCD (stearoyl-CoA desaturase)
- ARF1 (ARF GTPase 1)
- FHL2 (four and a half LIM domains 2)
- PATJ (PATJ crumbs cell polarity complex component)
- IMMP2L (inner mitochondrial membrane peptidase subunit 2)
- ARL6IP1 (ARL6 interacting reticulophagy regulator 1)
- XRCC5 (X-ray repair cross complementing 5)
- ANKRD11 (ankyrin repeat domain 11)
- ARFGEF2 (ARF guanine nucleotide exchange factor 2)
- HSPA9 (heat shock protein family A (Hsp70) member 9)
- CD55 (CD55 molecule (Cromer blood group))
- MORF4L2 (mortality factor 4 like 2)
- VTI1A (vesicle transport through interaction with t-SNAREs 1A)
- NUP98 (nucleoporin 98 and 96 precursor)
- BRAF (B-Raf proto-oncogene, serine/threonine kinase)
- MX2 (MX dynamin like GTPase 2)
- SPAG9 (sperm associated antigen 9)
- ASAP1 (ArfGAP with SH3 domain, ankyrin repeat and PH domain 1)
- SQSTM1 (sequestosome 1)
- CALM2 (calmodulin 2)
- NEDD4L (NEDD4 like E3 ubiquitin protein ligase)
- AGO2 (argonaute RISC catalytic component 2)
- ZSWIM6 (zinc finger SWIM-type containing 6)
- UBAP2 (ubiquitin associated protein 2)
- PARVA (parvin alpha)
- KRT20 (keratin 20)
- LDHA (lactate dehydrogenase A)
- SLC12A2 (solute carrier family 12 member 2)

Gene set: Fostamatinib (disodium hexahydrate)_SW1417
Fostamatinib (disodium hexahydrate) perturbation in SW1417 cell line (Tahoe Therapeutics)
